PDK2 knockdown 96h MCF7
Homo sapiens, Enrichr library L1000 Kinase and GPCR Perturbations

Set type: genes differentially expressed after knockdown, knockout, mutation or overexpression of the named gene
Resource: https://clue.io/

Up-regulated or higher (300):
KCNJ13, TULP2, FAM20B, RPS29, POLR3E, RPS23, RPS13, NDUFAF4, RFC1, CA8, STAMBP, TTLL5, SHTN1, AP5Z1, ITSN2, PLAAT2, PRKAA2, CRHR2, CANT1, ZNF236, LOC647070, RUVBL2, MTREX, RANBP9, ANKRD17,
MIER2, P4HB, CDH1, ZNF280A, MMP20, RPS3A, SMAD5, KHSRP, WIZ, SLC35A1, PCDHGA10, PHLDB1, TRAF1, ATP1B2, NKX3-2, CADM1, MPC2, FGF7, GARRE1, MYL10, RPS4X, OR7C1, NDST4, BMP3, DKFZP547G183,
MRPL57, NDUFB7, PSG11, MNAT1, EFR3B, SCD5, MRPL24, RPA4, RECK, RPL24, GDF9, PIK3C2A, MAP2K5, CMKLR1, INHBC, NOS1, RNF146, HFE, GPR63, PPID, CTNNA3, PDE4C, PLEKHJ1, MSH4, SCN10A,
SLC29A3, CA5A, COG5, KCNN2, NSD3, CYP2C19, C8orf44, SLC5A7, RNF185, AGRP, RPS16, FLJ22184, CASP9, NDUFS3, POM121L2, IST1, TCP11, GTF2A1, HIRA, TMEM238L, SPTLC2, PPP2R1B, UGGT2, MC5R, DCT,
SLC4A5, KLHL28, CETN1, SLC9A1, RFPL3, PYGO1, NCALD, MRPS18B, DDX1, TGIF2, CCDC30, CPT2, HS3ST1, CFAP74, ZC3H7B, NDUFA5, RNF167, RPL41, PRPF19, ENY2, RBM10, AP5S1, SYT12, MDN1, SCCPDH,
ZBTB22, CHRNB4, RXRB, SCAND2P, PHF24, LONP2, POLI, DNAI1, KIAA0485, LMAN2, INPP5B, SPN, SH2D1A, CCDC15, MKLN1, SS18, UCHL5, CAMK2A, SEMA3G, ZNF451, FLJ11292, SHPK, ATP10A, NAB2, POLR2J4,
ECHDC3, PDHX, CLOCK, LNPEP, IL26, PRKCG, RPGRIP1L, YIF1A, TCAF1, RORB, PCDHGA8, HNF1B, ZCWPW1, SLC67A1-AS, MYO15A, TTI2, UBR2, DSN1, TAF7L, IKZF2, KIR2DS3, INTS3, PRRC2A, FOXD2, ARHGEF2,
TEX14, EIF3I, HAND1, UBE3A, IQCK, OXR1, ASCL3, EVL, IL1RAPL1, ELL, ARL4D, ADAP2, PPCDC, POFUT1, PEX11A, MGRN1, PKNOX2, MYOC, UNC5C, HYDIN, SCIN, TUB, KIR3DL1, MUS81, WNT6,
CALML3, VEZT, PRDM13, EDRF1, RUNX1, BRINP2, LRRC31, CTAGE1, SNX29, RPL13, EPHA3, NUCB2, SLC27A3, NPTXR, NTRK3, PYCR3, CNTN2, LRRC36, ABHD18, TMEM14B, HPS1, TESK2, ONECUT1, PRR3, INE1,
BCAP29, NUS1P3, LAMA1, RDH5, HPR, PAM16, ABRAXAS2, IFI35, ASMT, RAB11FIP1, LGALS9, TUBA3C, GBF1, TNFSF14, GARNL3, ATG10, CLCF1, PSMC6, POP1, SOX3, RPLP1, GABRB2, GJA8, CATSPERZ, LOC100272228,
NDUFAB1, STX1A, PFDN6, SLC6A7, CFHR5, KCNJ1, MGC2752, NOP14, RRN3P1, FZR1, BRF2, DCLRE1A, DPH5, FAAP24, ZNF337, RAB8B, POLR2H, RYR2, ZCCHC4, RPL32, ZNF587, RPS2, MERTK, DSTNP2, TF,
IFT122, GCNT2, CXXC1, LRRC40, KIR3DL3, HPS6, RTCA, PPT2, EFNA5, CHRM3, WRN, CDH12, RPS25, PER1, ZNF552, COX6B1, FARP2, DMC1, APOO, PRM1, BTN2A1, AXIN1, DAZAP1, LARGE1, SRRT

Down-regulated or lower (300):
CACNG5 RAB4B RGS3 IFNA1 NSUN7 SSTR5 ARHGEF1 DIAPH3 KIF1C RABL3 TSBP1 TLR8 GALK1 GPR137 H2AX GYPC SP4 PPP6C ANKRD12 PRND YIPF4 CCL20 PYCARD MIS18A CCDC28B
TCOF1 PCYT2 CLP1 SLC37A1 SMURF2 LOC51145 KPNA2 KNL1 KCND1 SENP5 SMPD1 DNAAF2 FABP2 ASIC4 ASIP OLAH DERL1 MYL3 FADS3 KLHL36 TNS4 SCN5A EFEMP2 CFAP43 LTN1
TEDC2 WWC3 CACNA1B USP19 CHML NECTIN1 MOS MAPKAPK5-AS1 TMEM109 TMEM39B MEIS1 NT5C OGG1 NCAPH2 SSR1 ATAD2B EGOT MNMIP1 ZNF234 FOXJ1 IKZF4 KLHL7 CPNE6 CTSV TSN
TMED5 IQSEC3 RAB22A DGKE RFXAP ESF1 MTHFS NMUR1 MTSS1 CDC16 GCM1 SLC5A1 RND3 NRF1 GNGT1 HSPA4 SLC22A17 N4BP2L1 MGAT5 BEAN1 LSM5 SOX1 SERPINA4 SYCE1L SUMO2
RRP1B RHCG PEX6 LIME1 MBL1P CACNA1S TIMM23 VPS33B TAS2R7 RNF2 LMAN2L SLC22A2 CTDNEP1 SMAD3 C1orf35 H2BC11 HSPBAP1 TBKBP1 CELSR3 ICMT SH2D3A H1-1 FGF8 THAP10 MAP7D3
UBE2A KCNC2 ZNF324B PGBD5 WDR76 RBMXL2 ICAM1 FAM135A LCE2B ZNF254 CDH20 FTL KSR1 TLX1 H4C6 USH2A CRYBA1 CHRNA4 YY2 DDX19A RNASEH2A MYOD1 GNL3LP1 CDKL5 NUFIP1
MTHFR CAD PI3 OR1G1 MIA2 DOC2B ANAPC1 RNF216 MCM4 TSKS ACBD4 DHPS CCNB1 IRGC NPEPL1 BTBD18 FAM110D BCL11A POU3F4 RRP1 ABI1 VSTM4 SPATA31C2 ZDHHC3 KIN
FPGS CERNA1 BCAN RFPL1 XPNPEP1 MLNR LOC100127886 UTP18 LILRB2 AGMAT INHBB PTK6 GAPDH PTGDR RPS6KB1 EMILIN1 RAVER2 SMARCAL1 TMEM50A AVL9 GNG13 MAPRE3 UBE2I AMOT PRDM1
RESF1 CD28 EPB41L5 OTULINL SLC7A1 LARS2 IFNA5 PNMA2 KIF24 DHX57 INSRR SMG5 NRDE2 FSCN2 AP4E1 NIN CHPF CLEC4A ENDOU STIM1 COQ2 SCN11A PIN1P1 PIK3CD UTF1
ADCY8 TULP1 DOCK5 TACC3 DUS4L ZNF174 EPN1 CLCA3P ZBTB7A PDE6A LYPLA2P1 RTN4 HECW1 TONSL SCNN1D AFF1 ZNF200 HEYL HTR3B LORICRIN SEMA3E GLRA2 ARAP3 KCNJ15 DCUN1D1
UNC93A PAIP1 CCDC93 MAK FLT3LG ZSCAN32 SMG9 PCBD1 ARID4B MRM1 PVR HACD3 LAG3 ARVCF CLDN9 CADM4 JAK2 C1orf21 SZRD1 SLC2A4 ITGB5 FLJ13224 SGCA FOXN3 C1orf159
LOC100131532 SQSTM1 IDI2-AS1 RAB2A ZFTRAF1 ADM2 TBX21 HLA-DQB1 TFAM SLC4A1AP MAGEB3 BORA RTEL1 LHX5 EXOC7 SEPTIN2 ZBTB14 SMURF1 SYCP1 SENP3 HROB AANAT ZNF334 MMRN1 PARD6B
